Organism: Homo sapiens
Source: Harmonizome dataset Tahoe Therapeutics Tahoe 100M Perturbation Atlas
Set type: drug perturbation
Association: gene-drug perturbation associations by differential expression of gene following drug perturbation
Measurement: gene expression by RNA-seq

Increased expression (100):
AREG, TMEM41B, VMP1, SLC2A3, HSP90AB1, VIM, MGAT4C, EEF2, SCD, ANXA1, TOP2A, XPO1, HERC4, CPOX, EPHA6, CHD1, GSK3B, KIF5B, CEP192, IGF2BP3, RRM2, EIF4B, VCL, PCBP2, EIF3A,
ERBB4, HNRNPA1, CCNL1, PTMS, JMJD1C, BIRC6, TAS2R14, EIF4A2, SET, CLDND1, NCAPD2, GPBP1, ATP11A, RB1CC1, ELF2, SYT1, ERRFI1, MLLT10, RPS12, TAF15, CALM2, PPP2R2A, GFPT1, HELB, RTN4,
STAT3, CENPE, TPM3, CASC3, USP53, RIMKLB, WDR43, SEC22A, GDI2, ZNF292, BRWD3, KMT2C, MCL1, BRD2, CAMTA1, P4HA1, SP3, PPP1R12A, PHF21A, ADAM17, CEP70, KDM3A, YES1, RAB6A, GGNBP2,
OGA, CKAP5, HUWE1, AKAP9, MIS18BP1, WIPF2, CEP95, LUC7L2, RABGEF1, MARK3, MARCHF6, TNRC6A, ATP2C1, ARHGAP12, ECT2, RPS2, SEC23A, PGK1, NEBL, MEMO1, RBM25, TENT4A, ARL15, YME1L1, SUCO

Decreased expression (100):
- GAPDH (glyceraldehyde-3-phosphate dehydrogenase)
- NLGN1 (neuroligin 1)
- HSP90AA1 (heat shock protein 90 alpha family class A member 1)
- PCDH7 (protocadherin 7)
- SEMA3A (semaphorin 3A)
- EHBP1 (EH domain binding protein 1)
- HMGA1 (high mobility group AT-hook 1)
- HMGA2 (high mobility group AT-hook 2)
- BIRC3 (baculoviral IAP repeat containing 3)
- RASAL2 (RAS protein activator like 2)
- TPT1 (tumor protein, translationally-controlled 1)
- PDE4D (phosphodiesterase 4D)
- SEMA3C (semaphorin 3C)
- CELF2 (CUGBP Elav-like family member 2)
- RIMS2 (regulating synaptic membrane exocytosis 2)
- ACTG1 (actin gamma 1)
- DST (dystonin)
- CCND1 (cyclin D1)
- RPL35A (ribosomal protein L35a)
- ALDH1A1 (aldehyde dehydrogenase 1 family member A1)
- SERPINB2 (serpin family B member 2)
- HSPA5 (heat shock protein family A (Hsp70) member 5)
- AHNAK (AHNAK nucleoprotein)
- CUBN (cubilin)
- MYL12B (myosin light chain 12B)
- PRKDC (protein kinase, DNA-activated, catalytic subunit)
- PTMA (prothymosin alpha)
- TRIO (trio Rho guanine nucleotide exchange factor)
- VTI1A (vesicle transport through interaction with t-SNAREs 1A)
- DCBLD2 (discoidin, CUB and LCCL domain containing 2)
- RNF213 (ring finger protein 213)
- ERO1A (endoplasmic reticulum oxidoreductase 1 alpha)
- RPLP1 (ribosomal protein lateral stalk subunit P1)
- RPL23 (ribosomal protein L23)
- IFIH1 (interferon induced with helicase C domain 1)
- IMMP2L (inner mitochondrial membrane peptidase subunit 2)
- FNDC3B (fibronectin type III domain containing 3B)
- DLC1 (DLC1 Rho GTPase activating protein)
- SMCHD1 (structural maintenance of chromosomes flexible hinge domain containing 1)
- H1-0 (H1.0 linker histone)
- ZNF217 (zinc finger protein 217)
- RPS24 (ribosomal protein S24)
- POTEF (POTE ankyrin domain family member F)
- CMIP (c-Maf inducing protein)
- EGR1 (early growth response 1)
- RPL34 (ribosomal protein L34)
- TFPI (tissue factor pathway inhibitor)
- TBL1XR1 (TBL1X/Y related 1)
- EXOC4 (exocyst complex component 4)
- L3MBTL4 (L3MBTL histone methyl-lysine binding protein 4)
- RPL38 (ribosomal protein L38)
- PARD3 (par-3 family cell polarity regulator)
- INTS6 (integrator complex subunit 6)
- NAP1L1 (nucleosome assembly protein 1 like 1)
- LRRTM4 (leucine rich repeat transmembrane neuronal 4)
- PDIA3 (protein disulfide isomerase family A member 3)
- SLC38A2 (solute carrier family 38 member 2)
- ANKS1B (ankyrin repeat and sterile alpha motif domain containing 1B)
- RPLP0 (ribosomal protein lateral stalk subunit P0)
- KLF6 (KLF transcription factor 6)
- TMSB10 (thymosin beta 10)
- ROBO2 (roundabout guidance receptor 2)
- ZNF804A (zinc finger protein 804A)
- CANX (calnexin)
- GNAS (GNAS complex locus)
- ARB2A (ARB2 cotranscriptional regulator A)
- SUMF1 (sulfatase modifying factor 1)
- IGF2BP2 (insulin like growth factor 2 mRNA binding protein 2)
- DNAH14 (dynein axonemal heavy chain 14)
- VDAC1 (voltage dependent anion channel 1)
- RPS27A (ribosomal protein S27a)
- CUX1 (cut like homeobox 1)
- HSPH1 (heat shock protein family H (Hsp110) member 1)
- RPL12 (ribosomal protein L12)
- RPS20 (ribosomal protein S20)
- CEP112 (centrosomal protein 112)
- RPL26 (ribosomal protein L26)
- CLDN1 (claudin 1)
- SMURF2 (SMAD specific E3 ubiquitin protein ligase 2)
- SACS (sacsin molecular chaperone)
- THSD7A (thrombospondin type 1 domain containing 7A)
- HMGB1 (high mobility group box 1)
- ASXL2 (ASXL transcriptional regulator 2)
- TPI1 (triosephosphate isomerase 1)
- RPL11 (ribosomal protein L11)
- EDARADD (EDAR associated via death domain)
- ASAP1 (ArfGAP with SH3 domain, ankyrin repeat and PH domain 1)
- NABP1 (nucleic acid binding protein 1)
- SMC4 (structural maintenance of chromosomes 4)
- FAT1 (FAT atypical cadherin 1)
- ZSWIM6 (zinc finger SWIM-type containing 6)
- LRMDA (leucine rich melanocyte differentiation associated)
- THSD4 (thrombospondin type 1 domain containing 4)
- ANK2 (ankyrin 2)
- EGFR (epidermal growth factor receptor)
- FAF1 (Fas associated factor 1)
- GPHN (gephyrin)
- PITPNC1 (phosphatidylinositol transfer protein cytoplasmic 1)
- LOC112694756 (uncharaterized LOC112694756)
- CSGALNACT1 (chondroitin sulfate N-acetylgalactosaminyltransferase 1)

Set: Indacaterol (maleate)_A-427
Indacaterol (maleate) perturbation in A-427 cell line (Tahoe Therapeutics)
